Organism: Homo sapiens
Source: Harmonizome dataset CMAP Signatures of Differentially Expressed Genes for Small Molecules
Set type: small molecule perturbation
Association: gene-small molecule associations by differential expression of gene following small molecule perturbation
Measurement: gene expression by microarray

Increased expression (100):
ABHD2, ABL2, ACSL4, AHI1, AK1, ALDH1L1, AP1S2, AP4E1, AP5Z1, AR, ARVCF, ASPHD1, ATG3, C22orf46P, CCP110, CCT6B, CD82, CLCN5, DNAJC4, DNMT3A, DOCK5, DYRK3, EGFR, ERCC2, ETV5,
FH, FZR1, GAMT, GLIPR1, GNG4, GOLGA2, GON4L, GPR137, GRK3, GSPT1, HFE, HOXA7, HOXB9, HOXC10, HPS1, HR, HTR4, KIF1A, KPNA5, MAN1A2, MAPK7, MCAM, MFAP3L, MINK1, NHERF2,
NIPAL2, NKX3-2, NME5, NXF2, ODAD2, PCSK6, PDE8B, PICK1, PIGN, PIK3CD, PITX2, PLCL2, PLIN2, PLK3, POFUT1, POMT2, PTPRS, PXN, RAB11B, RGS2, RPL23AP32, RSU1, SBF1, SCAPER, SENP5,
SERHL2, SERPINF1, SIK3, SLC4A4, SLC7A8, SMARCD3, SMR3A, SNCA, SNTA1, SORT1, SOX13, SOX3, SSPN, SYMPK, TIMP3, TMOD1, TNFRSF8, TRA2A, TRIM29, UBXN1, WDR1, WWP2, ZFTRAF1, ZFYVE9, ZNF219

Decreased expression (98):
- AKAP12 (A-kinase anchoring protein 12)
- ALOX12P2 (arachidonate 12-lipoxygenase pseudogene 2)
- ALPK1 (alpha kinase 1)
- APBB3 (amyloid beta precursor protein binding family B member 3)
- BCL9 (BCL9 transcription coactivator)
- CBR1 (carbonyl reductase 1)
- CBX7 (chromobox 7)
- CBX8 (chromobox 8)
- CCDC85C (coiled-coil domain containing 85C)
- CDK9 (cyclin dependent kinase 9)
- CEP85 (centrosomal protein 85)
- CHML (CHM like Rab escort protein)
- CIC (capicua transcriptional repressor)
- CIDEC (cell death inducing DFFA like effector c)
- CILK1 (ciliogenesis associated kinase 1)
- CLDN9 (claudin 9)
- CLN6 (CLN6 transmembrane ER protein)
- CTNNBL1 (catenin beta like 1)
- CWF19L1 (CWF19 like cell cycle control factor 1)
- CYP26A1 (cytochrome P450 family 26 subfamily A member 1)
- DCAF13 (DDB1 and CUL4 associated factor 13)
- DDX6 (DEAD-box helicase 6)
- DGCR11 (DiGeorge syndrome critical region gene 11)
- DOCK1 (dedicator of cytokinesis 1)
- DYNC2I1 (dynein 2 intermediate chain 1)
- ECHDC2 (enoyl-CoA hydratase domain containing 2)
- EMSY (EMSY transcriptional repressor, BRCA2 interacting)
- ENTPD7 (ectonucleoside triphosphate diphosphohydrolase 7)
- EPHA2 (EPH receptor A2)
- ERN2 (endoplasmic reticulum to nucleus signaling 2)
- EVPL (envoplakin)
- FAAP24 (FA core complex associated protein 24)
- FANCE (FA complementation group E)
- FBXL15 (F-box and leucine rich repeat protein 15)
- FBXO31 (F-box protein 31)
- FGD6 (FYVE, RhoGEF and PH domain containing 6)
- FRS2 (fibroblast growth factor receptor substrate 2)
- GCHFR (GTP cyclohydrolase I feedback regulator)
- GLS2 (glutaminase 2)
- GUCY1B2 (guanylate cyclase 1 soluble subunit beta 2 (pseudogene))
- H2AC18 (H2A clustered histone 18)
- H2BC4 (H2B clustered histone 4)
- HDAC4 (histone deacetylase 4)
- HP1BP3 (heterochromatin protein 1 binding protein 3)
- HSPBP1 (HSPA (Hsp70) binding protein 1)
- INCENP (inner centromere protein)
- IRF2BP1 (interferon regulatory factor 2 binding protein 1)
- IRF9 (interferon regulatory factor 9)
- ISG15 (ISG15 ubiquitin like modifier)
- ITPKB (inositol-trisphosphate 3-kinase B)
- KCNF1 (potassium voltage-gated channel modifier subfamily F member 1)
- KREMEN2 (kringle containing transmembrane protein 2)
- LGALS3BP (galectin 3 binding protein)
- LOC642236
- LRRC49 (leucine rich repeat containing 49)
- MACROH2A2 (macroH2A.2 histone)
- MAPKBP1 (mitogen-activated protein kinase binding protein 1)
- MATK (megakaryocyte-associated tyrosine kinase)
- MBIP (MAP3K12 binding inhibitory protein 1)
- METTL25B (methyltransferase like 25B)
- MNS1 (meiosis specific nuclear structural 1)
- MOSPD3 (motile sperm domain containing 3)
- MRPL52 (mitochondrial ribosomal protein L52)
- MTERF4 (mitochondrial transcription termination factor 4)
- MXD3 (MAX dimerization protein 3)
- NEAT1 (nuclear paraspeckle assembly transcript 1)
- NRSN2 (neurensin 2)
- OLFML3 (olfactomedin like 3)
- OSMR (oncostatin M receptor)
- PDZRN3 (PDZ domain containing ring finger 3)
- PLEKHM2 (pleckstrin homology and RUN domain containing M2)
- PRRG2 (proline rich and Gla domain 2)
- PTPN13 (protein tyrosine phosphatase non-receptor type 13)
- PTPRU (protein tyrosine phosphatase receptor type U)
- PYGB (glycogen phosphorylase B)
- RAB5C (RAB5C, member RAS oncogene family)
- RAC3 (Rac family small GTPase 3)
- RASSF1 (Ras association domain family member 1)
- RECQL4 (RecQ like helicase 4)
- RFTN1 (raftlin, lipid raft linker 1)
- RPUSD2 (RNA pseudouridine synthase domain containing 2)
- SLC8B1 (solute carrier family 8 member B1)
- SMUG1 (single-strand-selective monofunctional uracil-DNA glycosylase 1)
- ST3GAL5 (ST3 beta-galactoside alpha-2,3-sialyltransferase 5)
- SYTL2 (synaptotagmin like 2)
- TGFB3 (transforming growth factor beta 3)
- THNSL1 (threonine synthase like 1)
- TMEM268 (transmembrane protein 268)
- TRIM5 (tripartite motif containing 5)
- TUT1 (terminal uridylyl transferase 1, U6 snRNA-specific)
- UBQLN4 (ubiquilin 4)
- ULBP2 (UL16 binding protein 2)
- UPP1 (uridine phosphorylase 1)
- USB1 (U6 snRNA biogenesis phosphodiesterase 1)
- WDR13 (WD repeat domain 13)
- ZNF205 (zinc finger protein 205)
- ZNF428 (zinc finger protein 428)
- ZNF480 (zinc finger protein 480)

Set: meptazinol-7326
